Gene list: GSE203408 1 V 3 CURCUMIN HUMAN
Species: Homo sapiens
Database: Enrichr library RummaGEO DrugPerturbations 2025
Study: GSE203408
Set type: genes differentially expressed after treatment with a drug or compound
Resource: https://rummageo.com/

Up-regulated or higher (26):
- ALCAM (activated leukocyte cell adhesion molecule)
- SLC11A1 (solute carrier family 11 member 1)
- SDC2 (syndecan 2)
- LPL (lipoprotein lipase)
- A2M (alpha-2-macroglobulin)
- MMP14 (matrix metallopeptidase 14)
- C3 (complement C3)
- PHLDA1 (pleckstrin homology like domain family A member 1)
- OSBPL8 (oxysterol binding protein like 8)
- SLC43A2 (solute carrier family 43 member 2)
- SLC7A11 (solute carrier family 7 member 11)
- ITGAV (integrin subunit alpha V)
- ABCA1 (ATP binding cassette subfamily A member 1)
- AHNAK (AHNAK nucleoprotein)
- ATP13A3 (ATPase 13A3)
- WDFY3 (WD repeat and FYVE domain containing 3)
- CYP1B1 (cytochrome P450 family 1 subfamily B member 1)
- OLR1 (oxidized low density lipoprotein receptor 1)
- HTRA1 (HtrA serine peptidase 1)
- NRP1 (neuropilin 1)
- IL1RN (interleukin 1 receptor antagonist)
- MRC1 (mannose receptor C-type 1)
- CCDC88A (coiled-coil and HOOK domain protein 88A)
- C1D (C1D nuclear receptor corepressor)
- ANPEP (alanyl aminopeptidase, membrane)
- CLEC5A (C-type lectin domain containing 5A)

Down-regulated or lower (51):
- ANKRD22 (ankyrin repeat domain 22)
- B2M (beta-2-microglobulin)
- CCL8 (C-C motif chemokine ligand 8)
- CXCL9 (C-X-C motif chemokine ligand 9)
- EEF1A1 (eukaryotic translation elongation factor 1 alpha 1)
- EEF1G (eukaryotic translation elongation factor 1 gamma)
- ERAP2 (endoplasmic reticulum aminopeptidase 2)
- GBP1 (guanylate binding protein 1)
- GBP2 (guanylate binding protein 2)
- GBP4 (guanylate binding protein 4)
- GBP5 (guanylate binding protein 5)
- H2AC19 (H2A clustered histone 19)
- HLA-B (major histocompatibility complex, class I, B)
- HLA-C (major histocompatibility complex, class I, C)
- HLA-DQA1 (major histocompatibility complex, class II, DQ alpha 1)
- HLA-DRB4 (major histocompatibility complex, class II, DR beta 4)
- IDO1 (indoleamine 2,3-dioxygenase 1)
- IFIT3 (interferon induced protein with tetratricopeptide repeats 3)
- IRF1 (interferon regulatory factor 1)
- MRPL13 (mitochondrial ribosomal protein L13)
- PSME2 (proteasome activator subunit 2)
- RPL13A (ribosomal protein L13a)
- RPL15 (ribosomal protein L15)
- RPL3 (ribosomal protein L3)
- RPL31 (ribosomal protein L31)
- RPL34 (ribosomal protein L34)
- RPL35A (ribosomal protein L35a)
- RPL36A (ribosomal protein L36a)
- RPL39 (ribosomal protein L39)
- RPL9 (ribosomal protein L9)
- RPS10 (ribosomal protein S10)
- RPS11 (ribosomal protein S11)
- RPS15A (ribosomal protein S15a)
- RPS27 (ribosomal protein S27)
- RPS27A (ribosomal protein S27a)
- RPS29 (ribosomal protein S29)
- RPS3 (ribosomal protein S3)
- RPS3A (ribosomal protein S3A)
- RPS6 (ribosomal protein S6)
- RPS8 (ribosomal protein S8)
- RPS9 (ribosomal protein S9)
- RPSA (ribosomal protein SA)
- SEC14L2 (SEC14 like lipid binding 2)
- SPG7 (SPG7 matrix AAA peptidase subunit, paraplegin)
- STAT1 (signal transducer and activator of transcription 1)
- STUM (stum, mechanosensory transduction mediator homolog)
- TMSB10 (thymosin beta 10)
- TMSB4X (thymosin beta 4 X-linked)
- TPT1 (tumor protein, translationally-controlled 1)
- WARS1 (tryptophanyl-tRNA synthetase 1)
- ZPR1 (ZPR1 zinc finger)
